Organism: Homo sapiens
Source: Harmonizome dataset LINCS L1000 CMAP Chemical Perturbation Consensus Signatures
Set type: small molecule perturbation
Association: gene-small molecule associations by differential expression of gene following small molecule perturbation
Measurement: gene expression by L1000 assay

Increased expression (33):
PLSCR3, RAMP3, GP1BA, LHX6, CYP27B1, ASAP2, COL15A1, GZMK, APOLD1, ITPKB, AXIN1, PTGIR, EFR3B, BDH1, RCL1, PLCG2, POU4F2, CEL, CD40LG, PRAMEF12, ERCC4, SUZ12, EEF1AKMT3, SELP, OR1F1,
NUDCD3, IGF2BP2, IGLL1, MMP13, PGCKA1, HK2, PRPS2, PWP1

Decreased expression (34):
DRAP1 RPS6 ARFIP2 BANF1 ADAM17 TLR4 HACD1 MAP2 HS2ST1 NUP85 ALDH3A2 TIAL1 SRPK2 SP140L GRIK4 RHOB KCND2 MPPE1 RPL19 BTBD3 PRPF40A KIF16B HAL INPP4A FIBP
CNTN6 KCNC1 OTOF RIC8A LMAN2L ZBTB18 TMUB2 BUB3 GATM

Gene list: BRD-K19302998
